Organism: Homo sapiens
Source: Enrichr library LINCS L1000 Chem Pert Consensus Sigs
Set type: genes differentially expressed after treatment with a drug or compound
Resource: https://maayanlab.cloud/sigcom-lincs/#/Download

Up-regulated or higher (247):
FOS, SRGN, ST13, OBSL1, MPZL2, KIT, IL6R, TGFB1I1, KLRF1, JMJD6, SLC26A2, GLT8D2, MSL1, THBS1, RPP40, ZFPM2, ANPEP, MGAM, NLRP2, NCOA2, RGS2, LDHB, SPARC, MCL1, CXCL8,
NCALD, PRKACB, PHACTR2, JCHAIN, TSPYL5, HS2ST1, MAP3K5, GALNT14, CNN1, RHOBTB3, NDFIP1, PPBP, JPT1, ST6GALNAC5, DLD, PRKAR2B, DES, LRRC17, THY1, EPCAM, BIRC2, APOB, BEX3, CIAPIN1, GJA1,
PLXNC1, TXNDC9, CA2, GSTA1, MINPP1, UBE2E3, MDFIC, COQ2, ARFGEF1, RCN2, LIN28A, CHEK2, STK10, INTS8, ID1, FST, U2AF1, ACTR3B, DCN, AMD1, HNRNPH3, FOSB, PON2, GNG11, PRDX2,
TMEM47, GLIPR1, MARCKS, MUC16, LXN, ACTA1, WT1, FAM131A, KCNS3, SVIL, DDX21, ACTR3, SLC3A1, DUSP2, NR4A2, TFPI2, C1QBP, DHRS11, MRPL15, ZBTB10, UPK1B, RNF11, CDC42, RRM2, TRIB2,
LPAR6, PTGER4, CISD1, VCL, SERPINE2, TNC, SPON1, NOTCH2, UBP1, PRKD3, PDLIM3, CRISP3, SDC1, FAM216A, MAPK13, SLC25A32, LACTB2, FCER1A, ISYNA1, PLA2G2A, ADAMTS1, RECK, PDLIM2, NCOA1, PDLIM4,
CADM1, HBD, GOLGA8A, CDH2, KRT10, PLA2G4A, ADAM19, RNF167, COTL1, ACTG2, PLK2, TSPYL1, SPON2, CP, MYBL1, CXCL12, NDRG2, CX3CR1, ARMC1, AKAP7, MRPS28, NDN, AXL, PHLDA1, ENAH,
SEC23A, PDZRN3, ARHGEF9, CKAP4, ZNF512B, PPP2R3C, ADGRG6, SRP72, MAF, TPM2, SNAI2, PSMC6, DPYSL3, MXRA7, EPN2, ADSL, LYZ, FCGR2A, CITED2, OLR1, BTBD3, SGK1, PODXL, TGFBI, GAS1,
MAP4K3, FHL1, TUBG1, ADA2, TFAP2C, PTDSS1, PTGER2, UBE2E1, CBFB, TOB1, MYL9, GZMB, PPP3CB, STUB1, MAGEA6, SOX17, P3H2, CKB, OAT, NR4A1, MAGEA3, AQP3, NID1, RCAN2, DEPTOR,
TIA1, RRP12, VCAN, RRS1, FOXL2, ADAM28, PCOLCE, LAPTM4B, ZFAND1, CD200, TMEM158, PNO1, NREP, QPCT, SLC37A4, ADGRL2, NPTX2, NETO2, SCG5, ENPEP, PHLDA2, CHGB, DSE, TRAF5, TOX,
VOPP1, CTPS1, ID4, IFRD2, UBE2V2, TATDN2, RGS1, ITM2A, ADAM12, INAVA, TAGLN, PLN, YTHDF1, UBE2G2, ITK, DUSP1, S100A8, GBP1, DMD, SFRP1, BTG3, CAVIN3

Down-regulated or lower (244):
ABAT, ABHD2, ABL1, ACKR1, ACSL3, ADAP1, ADIPOR2, ADIRF, AFF1, AGR2, AK4, AKAP1, AKR1B10, ALDH1A1, ALOX15B, ANOS1, ANXA10, ANXA3, APBB2, APOD, AQP1, AQP4, ARHGAP29, ASCL1, ATP2A3,
AUTS2, BCAM, BCAS1, BSG, BTG1, CALML3, CAPG, CASP7, CAST, CCNG2, CD163, CD19, CD9, CEACAM5, CEACAM6, CERS2, CHMP4A, CHRNA3, CHST15, CIAO3, CLDN5, CLTB, CLU, COCH, COLEC12,
CPS1, CPT1A, CRYBG1, CRYBG3, CRYL1, CSTB, CTNND1, CTSE, CTSH, CYP27B1, DCLK1, DDIT3, DDIT4, DEPP1, DHCR24, DHCR7, DKK1, DNAJB1, DNMBP, DRAM1, DSG3, DSP, E2F2, EFNB2, EIF2AK1,
ELF1, ENPP2, ESD, ETNPPL, FBP1, FCGRT, FLNB, FUCA1, GALNT6, GAS7, GLUL, GNB2, GPRC5A, GPX3, GSTP1, GTF2IRD1, HACD3, HBP1, HERPUD1, HMGB1, HMGCS1, HMOX1, HOXB6, HS3ST2, HSD17B2,
HSD17B4, IFI27, IFI44L, IFI6, IGFBP2, IL17RB, INF2, INSIG1, INSR, IRF9, ITGB4, JAG1, JUND, JUP, KCNE4, KIAA0040, KLHL24, KLK10, KLK11, KLK5, KLK6, KRT6A, KRT6B, LDLR, LGALS3,
LGALS4, LGALS8, LTBP2, LY6D, MAN2B2, MAOA, MAT2A, MATN2, MCTP1, MFNG, MGST3, MKNK1, MLPH, MSMO1, MT1G, MT1HL1, MT1M, MT1X, MT2A, MTUS1, MX1, MYB, MYBPC1, MYO5C, NDRG1,
NDUFA3, NEBL, NEDD9, NFATC3, NKX2-1, NOP53, NPC1, NPIPA1, NQO1, NSDHL, NTRK2, NUPR1, PANK3, PAQR6, PBX3, PDE2A, PFKL, PGLS, PLA1A, PLPP3, PMAIP1, POLR1D, PRDX1, PRSS8, PTN,
PTOV1, QDPR, RAPGEF5, RBM47, RELB, RETREG1, RNASE1, S100A14, S100P, SAT1, SCD, SEC14L2, SERPINA3, SERPINB5, SFTPA2, SFTPB, SFTPC, SH3TC1, SLC12A7, SLC1A1, SLC1A3, SLC75A1, SLC7A11, SNX11, SORBS2,
SOX9, SPARCL1, SPINK5, SPTBN1, SRC, STAG3, STC2, STXBP2, SULT1C2, SYBU, SYT1, TCN1, TECR, TENT5A, TESC, TEX10, TFF2, TFF3, THBS4, TJP2, TLR4, TMC5, TMEM176A, TMEM176B, TMOD3,
TNIP2, TSC22D3, TSKU, TSPAN31, TXN, TXNIP, TYRP1, UGCG, VAT1, VDAC1, VPREB1, VWF, WASL, XBP1, ZBED1, ZKSCAN1, ZNF117, ZNF22, ZNF395

Gene set: ZD-2079
